Organism: Homo sapiens
Source: Harmonizome dataset LINCS L1000 CMAP CRISPR Knockout Consensus Signatures
Set type: gene perturbation
Association: gene-gene associations by differential expression of gene A following perturbation of gene B
Measurement: gene expression by L1000 assay

Increased expression (250):
FABP4, BMP4, ANXA1, EIF5A, C3, BHLHE41, ABLIM1, EGR2, KRT7, HSPA1A, ACKR3, DCN, ADO, CHAC1, SERPINB5, SOX9, SSBP2, CHST15, ANOS1, FABP7, SLC4A4, ALCAM, EMP1, SRPX, CA2,
CD36, FN1, LTF, DKK1, CX3CR1, KDM5D, MXRA5, SLPI, ARID4A, CLU, INHBB, DNAJA3, AKAP12, CFH, C1R, IFI27, PROM1, TACSTD2, HSD17B2, EFEMP1, PTGER4, BEX4, SLC2A10, ABCA8, TFRC,
MT1M, ASS1, THBS2, MGLL, LXN, CYP4B1, GREM1, CXCL12, RARRES1, GBP2, MX1, MFAP5, ARHGAP29, KRT19, LY75, SOX11, NR4A2, FXYD3, MT1F, MT1X, CD34, CD14, ATP1A1, RTN1, IGFBP6,
CLIC5, MACIR, ADH1B, ATF3, BTBD3, FZD6, RELN, IL1B, RUNX1, FTH1, PADI2, NFIB, IL6, TMEM45A, PTGS2, LMO2, CST1, C5AR1, RND3, GBP1, KRT5, DOCK9, SLC38A1, NRCAM, SYNM,
RHOBTB3, MECOM, RASSF2, IFI6, ANXA2P2, LUM, EIF1AY, FEZ1, SCGB2A1, AHNAK, ALDH1A3, TXLNA, CMAHP, CFB, EGFL6, NAMPT, ECM2, COLEC12, IFIT1, PMP2, AK4, CD44, L1CAM, METRN, AEBP1,
RAB29, G0S2, SGK1, ADD3, HTATIP2, KRT23, SLC38A2, RGCC, FGL2, COBL, EEF1A2, FOSB, TNNC1, COL5A2, AREG, RECK, TNFSF10, HK2, ARHGEF40, EPB41L4B, LIMCH1, CP, PDZD2, TSC22D1, PLXNC1,
POSTN, LRRC1, ID1, MEOX2, TPPP3, TM4SF1, TAGLN2, FABP5, CSRP2, PLK2, S100A10, ERAP1, CRIP2, NUAK1, BMP7, GPM6B, LY6E, IGFBP4, SLC20A1, SCGB2A2, SP110, CHI3L1, MAT2A, NACC2, LHFPL6,
PODXL, PANK2, WARS1, ZFPM2, LAMP3, SOBP, MLF1, PTGIS, MYOF, GAS7, FXYD5, BST2, PARP12, AK1, OBSL1, AHR, CDKN1A, PLAAT3, PLCB1, TSPAN3, NEBL, ETFB, H2AC6, KANK1, CHI3L2,
MYO1C, BTG2, PITX1, MARCKSL1, ELF5, EFHC1, NID2, MPZL2, IGF2BP2, GIMAP6, C1S, ADGRL4, TNFAIP2, NLGN4X, HCRT, CLDN8, IL1RN, QKI, CADM1, PDE4B, CALML5, HEY1, GPX3, EZR, SYNPO,
SLC39A14, CD163, KLF4, PPIF, FKBP1B, WDR7, ELOVL2, NRN1, FBLN2, WBP1L, MCL1, MAP4K4, FSTL1, CLEC7A, ASPH, ZNF232, DDX3Y, ATP6V0E2, TSPYL5, STX12, TPD52L1, NOLC1, DHRS2, MFAP2, ASAP2

Decreased expression (249):
OLFM4, NUSAP1, IGFBP2, SMC1A, XPO7, SIRT3, DMBT1, SRC, NPY, XIC, TIMM22, WASHC4, HOXC10, UBB, ELANE, LSM5, HMGB3, PRTN3, SMTN, AZU1, ENPP2, POLR1D, CLCA1, CEACAM6, CDC20,
CASP10, DEFA6, RPS5, ARSL, TFF1, TARP, SPRED2, MAP7, PCP4, ESR1, PRUNE2, SLC75A1, REG3A, GLS, TFF3, BPHL, RNPS1, LCN2, WT1, CD8A, TMEM14B, HOXA11, DEFA5, CHN2, CRYM,
CCL20, SLC47A1, SLC3A1, ADAT1, HMGB1, GPR88, SNAP25, GNA11, H2AZ1, CKS2, FABP1, ALOX5AP, CHKB, CTSG, WDTC1, VPREB3, TPSAB1, CIT, CYP2A6, EMX2, MYB, FAM13A, AKAP8, CGA, DNASE1L3,
HP, HMGB2, SMAD7, FASN, TPM4, TCEAL1, TBX3, FSD1, AKR1B1, MMP9, HNMT, HPGD, CA11, NOX1, TCL1A, PPP1R14D, MUC2, ENC1, PSD3, MMP12, CACNA2D2, TBL1X, STAT4, MCM6, CYP2B6,
NTS, FAXDC2, CXCL13, BHLHE40, SFTPB, SFTPA2, TMCC2, TUSC3, MPP1, LEFTY1, PARM1, SLC27A2, DCK, ATP8A1, ARHGAP33, NAT1, SPINK4, ANP32E, MXRA7, DCAF16, TNC, STK26, COL2A1, SF3A2, CTSW,
PTK2, NUDT9, PENK, CD320, ZBTB18, NNAT, GNLY, MS4A3, CPA3, HOXB2, PGGHG, KCNMB1, SEC31A, HSD17B6, CPS1, FZD5, BASP1, HSPA4L, GUCY1B1, HSPB1, SVIL, TACC1, NPR3, CST7, CNPY3,
VASP, ENG, MPO, KLK12, CACNA1A, NEFM, DLX2, AKR1C3, CHORDC1, CDC42BPB, NRGN, RFC3, ARG1, PIGR, H2AX, APOA1, CD79A, AGTR1, QPRT, RNF19B, PRG2, KPNA2, TMEM158, CDC45, SNRPD2,
SELENOP, XCL1, MYLK, L1TD1, CALD1, MAD2L1, COMMD8, DUOX2, SSBP3, SUV39H1, PLS3, UTP18, SLC6A4, GRWD1, MAZ, RPS17, IL2RB, ALDH1A2, USP12P1, RAB33A, ARHGEF12, OSBPL8, LBR, RANBP1, GFI1,
CISH, ACE2, LGR4, CCDC85B, ALG8, NCOR1, PTPN4, IL13RA2, TMEM106C, MAOA, CD2, BCHE, NKX2-1, NPEPL1, HAVCR1, AGA, MRPL57, SINHCAF, EIF3L, ZNF580, NARF, LAPTM4B, CYP46A1, RPL36, RFTN1,
NUP54, NREP, TOX3, PPP3CB, SYT1, APOA2, DNMT3A, PCK1, SCGB1A1, CRMP1, PDE2A, CYP3A4, SLC7A9, MED15, COG2, OSBP2, RAPGEF2, CD81, DEFA4, TRIM28, BSG, APOC3, USP9X, APOM

Gene list: GPR179
G protein-coupled receptor 179. This gene encodes a member of the glutamate receptor subfamily of G protein-coupled receptors. The encoded protein has an EGF-like calcium binding domain and a seven transmembrane domain in the N-terminal region of the protein. Mutations in this gene are associated with congenital stationary night blindness type 1E. [provided by RefSeq, Apr 2012] (NCBI Entrez Gene Database, 440435)
Link: https://ncbi.nlm.nih.gov/gene/440435
